Organism: Homo sapiens
Source: Enrichr library Old CMAP
Set type: genes differentially expressed after treatment with a drug or compound
Resource: http://www.broadinstitute.org/cmap/

Up-regulated or higher (100):
- ABCC3 (ATP binding cassette subfamily C member 3)
- ABHD3 (abhydrolase domain containing 3, phospholipase)
- ABHD4 (abhydrolase domain containing 4, N-acyl phospholipase B)
- ACE (angiotensin I converting enzyme)
- ADAM8 (ADAM metallopeptidase domain 8)
- AGPS (alkylglycerone phosphate synthase)
- AHSP (alpha hemoglobin stabilizing protein)
- AKR1B1 (aldo-keto reductase family 1 member B)
- AKR1C1 (aldo-keto reductase family 1 member C1)
- AKR1C2 (aldo-keto reductase family 1 member C2)
- ALOXE3 (arachidonate epidermal lipoxygenase 3)
- ATF3 (activating transcription factor 3)
- BCL2L10 (BCL2 like 10)
- CASR (calcium sensing receptor)
- CBR3 (carbonyl reductase 3)
- CCDC88A (coiled-coil and HOOK domain protein 88A)
- CD58 (CD58 molecule)
- CD6 (CD6 molecule)
- CDC42BPA (CDC42 binding protein kinase alpha)
- CHAC1 (ChaC glutathione specific gamma-glutamylcyclotransferase 1)
- CLCF1 (cardiotrophin like cytokine factor 1)
- CPEB1 (cytoplasmic polyadenylation element binding protein 1)
- CREM (cAMP responsive element modulator)
- CRMP1 (collapsin response mediator protein 1)
- CSRP2 (cysteine and glycine rich protein 2)
- CTNS (cystinosin, lysosomal cystine transporter)
- CYP4F11 (cytochrome P450 family 4 subfamily F member 11)
- DAPK2 (death associated protein kinase 2)
- DDIT3 (DNA damage inducible transcript 3)
- DGCR8 (DGCR8 microprocessor complex subunit)
- DNAJB1 (DnaJ heat shock protein family (Hsp40) member B1)
- DNAJB4 (DnaJ heat shock protein family (Hsp40) member B4)
- DUSP1 (dual specificity phosphatase 1)
- DUSP5 (dual specificity phosphatase 5)
- DYRK1A (dual specificity tyrosine phosphorylation regulated kinase 1A)
- ECPAS (Ecm29 proteasome adaptor and scaffold)
- EGR1 (early growth response 1)
- EIF2S2 (eukaryotic translation initiation factor 2 subunit beta)
- EPHA2 (EPH receptor A2)
- ETS2 (ETS proto-oncogene 2, transcription factor)
- ETV5 (ETS variant transcription factor 5)
- FLOT1 (flotillin 1)
- FOSL1 (FOS like 1, AP-1 transcription factor subunit)
- FZD5 (frizzled class receptor 5)
- GABARAPL1 (GABA type A receptor associated protein like 1)
- GABPB1 (GA binding protein transcription factor subunit beta 1)
- GCLM (glutamate-cysteine ligase modifier subunit)
- GEM (GTP binding protein overexpressed in skeletal muscle)
- GRB10 (growth factor receptor bound protein 10)
- GRIK2 (glutamate ionotropic receptor kainate type subunit 2)
- HHLA1 (HHLA1 neighbor of OC90)
- HMOX1 (heme oxygenase 1)
- HSPA6 (heat shock protein family A (Hsp70) member 6)
- HSPH1 (heat shock protein family H (Hsp110) member 1)
- KRT16 (keratin 16)
- KRT85 (keratin 85)
- LPIN1 (lipin 1)
- MAFF (MAF bZIP transcription factor F)
- MAFG (MAF bZIP transcription factor G)
- MED25 (mediator complex subunit 25)
- MIER2 (MIER family member 2)
- MIR22HG (MIR22 host gene)
- MLXIPL (MLX interacting protein like)
- MXRA5 (matrix remodeling associated 5)
- NECAB2 (N-terminal EF-hand calcium binding protein 2)
- NOD2 (nucleotide binding oligomerization domain containing 2)
- NUPR1 (nuclear protein 1, transcriptional regulator)
- OSGIN1 (oxidative stress induced growth inhibitor 1)
- P4HA2 (prolyl 4-hydroxylase subunit alpha 2)
- PDHA2 (pyruvate dehydrogenase E1 subunit alpha 2)
- PHLDA1 (pleckstrin homology like domain family A member 1)
- PHLPP2 (PH domain and leucine rich repeat protein phosphatase 2)
- PIK3CD (phosphatidylinositol-4,5-bisphosphate 3-kinase catalytic subunit delta)
- PLK3 (polo like kinase 3)
- PMAIP1 (phorbol-12-myristate-13-acetate-induced protein 1)
- PPP1R15A (protein phosphatase 1 regulatory subunit 15A)
- PPP2R5B (protein phosphatase 2 regulatory subunit B'beta)
- PRKCB (protein kinase C beta)
- PVR (PVR cell adhesion molecule)
- PXDC1 (PX domain containing 1)
- RB1 (RB transcriptional corepressor 1)
- RIT1 (Ras like without CAAX 1)
- RMND5A (required for meiotic nuclear division 5 homolog A)
- SCAND2P (SCAN domain containing 2 pseudogene)
- SLC1A4 (solute carrier family 1 member 4)
- SLC20A2 (solute carrier family 20 member 2)
- SLC33A1 (solute carrier family 33 member 1)
- SLC48A1 (solute carrier family 48 member 1)
- SLC7A11 (solute carrier family 7 member 11)
- SMURF1 (SMAD specific E3 ubiquitin protein ligase 1)
- SPHK1 (sphingosine kinase 1)
- STYK1 (STY kinase 1)
- TBX3 (T-box transcription factor 3)
- TES (testin LIM domain protein)
- TRIM16 (tripartite motif containing 16)
- TXNRD1 (thioredoxin reductase 1)
- UCHL1 (ubiquitin C-terminal hydrolase L1)
- ULBP2 (UL16 binding protein 2)
- VEGFA (vascular endothelial growth factor A)
- XPNPEP1 (X-prolyl aminopeptidase 1)

Down-regulated or lower (100):
- AKAP12 (A-kinase anchoring protein 12)
- ALDH1A3 (aldehyde dehydrogenase 1 family member A3)
- BRINP3 (BMP/retinoic acid inducible neural specific 3)
- C1orf21 (chromosome 1 open reading frame 21)
- CATSPERZ (catsper channel auxiliary subunit zeta)
- CDK20 (cyclin dependent kinase 20)
- CEP97 (centrosomal protein 97)
- CFHR4 (complement factor H related 4)
- CHML (CHM like Rab escort protein)
- CNTRL (centriolin)
- CYP1A1 (cytochrome P450 family 1 subfamily A member 1)
- CYP26A1 (cytochrome P450 family 26 subfamily A member 1)
- CYP27B1 (cytochrome P450 family 27 subfamily B member 1)
- CYP2J2 (cytochrome P450 family 2 subfamily J member 2)
- DDX43 (DEAD-box helicase 43)
- DEF6 (DEF6 guanine nucleotide exchange factor)
- DLEU1 (deleted in lymphocytic leukemia 1)
- DSCAM (DS cell adhesion molecule)
- DYRK3 (dual specificity tyrosine phosphorylation regulated kinase 3)
- EMSY (EMSY transcriptional repressor, BRCA2 interacting)
- EPHA4 (EPH receptor A4)
- ETV6 (ETS variant transcription factor 6)
- EVL (Enah/Vasp-like)
- FBXO2 (F-box protein 2)
- FLJ11710
- FRMD4A (FERM domain containing 4A)
- GATA4 (GATA binding protein 4)
- GHR (growth hormone receptor)
- GNA14 (G protein subunit alpha 14)
- GPR37 (G protein-coupled receptor 37)
- GPRC5D (G protein-coupled receptor class C group 5 member D)
- GUSBP3 (GUSB pseudogene 3)
- H2AC14 (H2A clustered histone 14)
- H2AC17 (H2A clustered histone 17)
- H2AJ (H2A.J histone)
- HCAR3 (hydroxycarboxylic acid receptor 3)
- HCN4 (hyperpolarization activated cyclic nucleotide gated potassium channel 4)
- HEY2 (hes related family bHLH transcription factor with YRPW motif 2)
- HIRA (histone cell cycle regulator)
- HOXB2 (homeobox B2)
- HSD17B11 (hydroxysteroid 17-beta dehydrogenase 11)
- HTR1E (5-hydroxytryptamine receptor 1E)
- ITM2C (integral membrane protein 2C)
- KANSL1L (KAT8 regulatory NSL complex subunit 1 like)
- KCNK5 (potassium two pore domain channel subfamily K member 5)
- KDM8 (lysine demethylase 8 (putative))
- KIF13B (kinesin family member 13B)
- KREMEN2 (kringle containing transmembrane protein 2)
- KRT83 (keratin 83)
- LINC00115 (long independently transcribed non-coding RNA 115)
- LOC100286937
- LOC150759
- LOC390998
- LOC729164
- LY6G5C (lymphocyte antigen 6 family member G5C)
- MAFB (MAF bZIP transcription factor B)
- MAP3K6 (mitogen-activated protein kinase kinase kinase 6)
- MPPED2 (metallophosphoesterase domain containing 2)
- MUC3A (mucin 3A, cell surface associated)
- MXD3 (MAX dimerization protein 3)
- NOL12 (nucleolar protein 12)
- NT5E (5'-nucleotidase ecto)
- ODAD2 (outer dynein arm docking complex subunit 2)
- PCDHB8 (protocadherin beta 8)
- PCDHGB5 (protocadherin gamma subfamily B, 5)
- PCOTH (prostate and testis expressed opposite C1QTNF9B and MIPEP)
- PDE8B (phosphodiesterase 8B)
- PGGHG (protein-glucosylgalactosylhydroxylysine glucosidase)
- PKIA (cAMP-dependent protein kinase inhibitor alpha)
- PLEKHA6 (pleckstrin homology domain containing A6)
- PLEKHS1 (pleckstrin homology domain containing S1)
- PLK2 (polo like kinase 2)
- PPP1R3C (protein phosphatase 1 regulatory subunit 3C)
- PRR3 (proline rich 3)
- RIGI (RNA sensor RIG-I)
- RNF126P1 (ring finger protein 126 pseudogene 1)
- RNF43 (ring finger protein 43)
- RPL10L (ribosomal protein L10 like)
- RUNDC3B (RUN domain containing 3B)
- SAMHD1 (SAM and HD domain containing deoxynucleoside triphosphate triphosphohydrolase 1)
- SERPINF1 (serpin family F member 1)
- SGCG (sarcoglycan gamma)
- SIDT1 (SID1 transmembrane family member 1)
- SLC27A6 (solute carrier family 27 member 6)
- SLC6A14 (solute carrier family 6 member 14)
- SLIT2 (slit guidance ligand 2)
- SNTA1 (syntrophin alpha 1)
- SOAT2 (sterol O-acyltransferase 2)
- STON1 (stonin 1)
- SULF1 (sulfatase 1)
- TARS2 (threonyl-tRNA synthetase 2, mitochondrial)
- THNSL1 (threonine synthase like 1)
- THNSL2 (threonine synthase like 2)
- TRIM45 (tripartite motif containing 45)
- TXNIP (thioredoxin interacting protein)
- VAV3 (vav guanine nucleotide exchange factor 3)
- VIPR1 (vasoactive intestinal peptide receptor 1)
- ZBTB39 (zinc finger and BTB domain containing 39)
- ZIC3 (Zic family zinc finger 3)
- ZNF696 (zinc finger protein 696)

Gene set: withaferin A-4376
